Organism: Homo sapiens
Source: Enrichr library LINCS L1000 Chem Pert
Set type: genes differentially expressed after treatment with a drug or compound
Resource: https://clue.io/

Up-regulated or higher (53):
- ADCYAP1 (adenylate cyclase activating polypeptide 1)
- AKAP13 (A-kinase anchoring protein 13)
- LST1 (leukocyte specific transcript 1)
- CAPZA2 (capping actin protein of muscle Z-line subunit alpha 2)
- OR10J1 (olfactory receptor family 10 subfamily J member 1)
- ZWINT (ZW10 interacting kinetochore protein)
- COL1A2 (collagen type I alpha 2 chain)
- HUS1 (HUS1 checkpoint clamp component)
- MACF1 (microtubule actin crosslinking factor 1)
- LOX (lysyl oxidase)
- NPR1 (natriuretic peptide receptor 1)
- ALDOB (aldolase, fructose-bisphosphate B)
- SNHG20 (small nucleolar RNA host gene 20)
- ZXDC (ZXD family zinc finger C)
- CTSE (cathepsin E)
- AK2 (adenylate kinase 2)
- ATN1 (atrophin 1)
- KLHL20 (kelch like family member 20)
- ATP2B1 (ATPase plasma membrane Ca2+ transporting 1)
- TM4SF1 (transmembrane 4 L six family member 1)
- INF2 (inverted formin 2)
- TCTN1 (tectonic family member 1)
- KLC2 (kinesin light chain 2)
- NPR2 (natriuretic peptide receptor 2)
- ABCF2 (ATP binding cassette subfamily F member 2)
- MRPL24 (mitochondrial ribosomal protein L24)
- API5 (apoptosis inhibitor 5)
- GNAI3 (G protein subunit alpha i3)
- ARHGAP12 (Rho GTPase activating protein 12)
- ZWILCH (zwilch kinetochore protein)
- CLCNKB (chloride voltage-gated channel Kb)
- IL13RA1 (interleukin 13 receptor subunit alpha 1)
- IQSEC3 (IQ motif and Sec7 domain ArfGEF 3)
- GABRP (gamma-aminobutyric acid type A receptor subunit pi)
- BAZ2A (bromodomain adjacent to zinc finger domain 2A)
- ALG12 (ALG12 alpha-1,6-mannosyltransferase)
- BUB1 (BUB1 mitotic checkpoint serine/threonine kinase)
- HTR3A (5-hydroxytryptamine receptor 3A)
- TBC1D1 (TBC1 domain family member 1)
- NR0B2 (nuclear receptor subfamily 0 group B member 2)
- DGCR6L (DiGeorge syndrome critical region gene 6 like)
- MVB12B (multivesicular body subunit 12B)
- CCL18 (C-C motif chemokine ligand 18)
- NFKBIB (NFKB inhibitor beta)
- CCDC30 (coiled-coil domain containing 30)
- NR0B1 (nuclear receptor subfamily 0 group B member 1)
- NPAS1 (neuronal PAS domain protein 1)
- DBI (diazepam binding inhibitor, acyl-CoA binding protein)
- HBS1L (HBS1 like translational GTPase)
- HEMK1 (HemK methyltransferase 1, mitochondrial release factors N(5)-glutamine)
- IFNW1 (interferon omega 1)
- IGF1R (insulin like growth factor 1 receptor)
- CLN5 (CLN5 lysosomal BMP synthase)

Down-regulated or lower (29):
AKAP8L, ALDH18A1, APOE, B9D2, BMAL1, CASP1, CCDC33, CCDC40, CHERP, DRD3, EID1, ELOVL6, ERG28, FEZ2, GAR1, GRB10, HCG4B, HMOX1, HNRNPL, HOXB8, IGF2R, KCNK10, LSM14A, MPC1, NOP14-AS1,
PMM2, RRP1B, TJP1, ZNF862

Set: CPC004 HEPG2 6H-mdl 29951-10.0
